Set: Colitis-Accelerated Colon Blockage Curcumin GSE102342 1
Species: Mus musculus
Database: Enrichr library RNAseq Automatic GEO Signatures Mouse
Study: GSE102342
Set type: genes differentially expressed between conditions of a GEO RNA-seq study

Up-regulated or higher (250):
1700020L24Rik, 5031439G07Rik, A4gnt, Abca2, Acta1, Ada, Adcy2, Ajuba, Akt3, Aldh3b2, Amd2, Anapc7, Aoc2, Apoe, Apol7a, Apol9b, Arg2, Arid3a, Arid5a, B4galnt1, Bace2, Baz1a, Bmal1, Bok, Bpgm,
Camk2n1, Capg, Cbs, Ccm2, Ccn1, Cd177, Cd44, Cdc42ep2, Cdcp1, Ceacam10, Ceacam12, Cgref1, Chrnb4, Chsy1, Ckap4, Ckb, Clca3a2, Clca3b, Clip2, Cmah, Cpa2, Creld1, Crip2, Ctse, Ctxnd1,
Cwh43, Cyba, Cyp4f40, Daglb, Ddit4, Degs1, Dhrs9, Dnajc10, Dock11, Duox2, Duoxa2, E2f2, Emilin1, Entpd3, Ephb2, Ergic1, Evx1, Eya2, Fah, Fbln1, Fcho1, Fer1l4, Ffar2, Ffar4, Fkbp11,
Fndc3b, Gadd45g, Galnt10, Galnt12, Galnt3, Gdpd5, Gfod2, Glipr2, Gm13655, Gm14137, Gmds, Golm2, Gp1bb, Gramd1a, H2-Q10, H6pd, Hebp2, Heg1, Hspa4l, Hyal2, Ier3, Ifi47, Il4ra, Insl6, Irag2,
Itga2, Jun, Kcnh3, Kcnk1, Kcnk6, Kdelr3, Leo1, Lgals3bp, Lgals9, Limd1, Lonrf3, Lpcat3, Lpin2, Lpo, Lrrc8b, Lrrk1, Ltf, Ly6e, Map7d1, Mctp1, Mcub, Mex3b, Mmp14, Mmp28, Mogat2,
Mpzl1, Muc2, Myadm, Myl7, Nde1, Nfatc1, Nfil3, Nfkbiz, Niban2, Nipal2, Nod2, Nos2, Nox1, Npas2, Nr2c2ap, Nr4a1, Nr4a2, Nt5c2, Nudt22, Nupr1, Nxpe3, Oas2, Oasl2, Orc1, Pacsin1,
Paqr8, Pcbp4, Pde4b, Pdlim7, Phf11d, Phlda1, Pif1, Pik3c2g, Pkp2, Pla2g4c, Plaat3, Plaur, Plcb4, Plcd3, Plet1, Plpp1, Ccn3, Pmepa1, Rbp4, Ppm1m, Ppme1, Prex1, Ptbp1, Ptpro, Pxdc1,
Rarg, Reep4, Reep5, Retnlb, Rilpl2, Rpl23a-ps3, Rpl27-ps3, Rpl28, Samd1, Samd5, Sccpdh, Scd1, Scgb1b3, Serinc2, Sfn, Sh3bp2, Siah2, Sidt1, Slc1a4, Slc25a4, Slc25a45, Slc35b2, Slc35f2, Slc39a10, Slc39a11,
Slc4a7, Slc6a9, Slc7a6, Slc7a7, Slc9a9, Slco3a1, Slco4a1, Slfn4, Slpi, Smim3, Smox, Snx20, Spink4, Srgap2, Ssh2, Stc2, Stx1a, Sulf2, Me1, Tead1, Tfrc, Tkt, Tlcd3a, Tle1, Tle3,
Tlr2, Tm7sf2, Tnfaip8l1, Tnfrsf10b, Tnfrsf12a, Tnfrsf1b, Tnfrsf23, Tspan13, Tspan14, Ttc13, Ttyh1, Tubb2a, Ube2s, Upk1b, Wfdc18, Wipf1, Xpnpep1, Ywhag, Zc3h12a, Zdhhc18, Zfp36l2, Zfp703, Zfp750, Zfp9, Zyx

Down-regulated or lower (250):
Atp12a, Il15, Plcd4, Gm12551, Cyp2d22, Fbxl3, Ciart, Irak2, Bnip3, Ahnak2, Slc6a4, Polg2, Pag1, Slc15a1, Trdmt1, Rab11fip4, Cry2, Tat, Tns3, Frrs1, Bcar3, Rdx, Tacc2, Il34, St8sia5,
Eno3, Klb, Rap1gap2, Ephx2, Trpv3, Ccdc93, Per3, Slc25a20, Crebl2, Ca4, Meis3, Lgr4, Otub1, Ivns1abp, Mpzl2, Chit1, Galnt17, Kyat1, Crebrf, Lbh, Atp1b1, Nat8f4, Ca2, Tmem236, Tmem106a,
Dbp, Rin3, Synpo, Aqp8, Ceacam18, Cers4, Brme1, Ifngr1, Sptbn2, B4galt1, Eaf2, Avl9, Sun2, Ggh, Mab21l4, Itih2, Gcnt1, Nbl1, Mical2, Abi3, Afap1l2, Ebf3, Slc2a5, Gpr83, Gnai1,
Etl4, Tgm3, Slc20a1, Atp7b, Fign, Tcf7l2, Sardh, Rgs3, Fbxo32, Wnt8b, Ctsf, Foxp2, Rnf217, Myo1a, Clic5, Osbpl6, Slc37a4, Cnnm1, Tbcel, Vdr, Otud1, S100g, Oxct1, Bmp2, Slc37a2,
Rorc, Tns4, Arl4d, Sycn, Kcnf1, Capsl, Pdzk1ip1, Itpripl2, Prdx6, Fhl1, Adamts9, Cndp2, Ppargc1a, Ror1, Slc26a2, MARC2, Plbd1, Pla2g7, Nr1d2, Fnip2, Phlpp2, Ctss, Gjb3, Fam76a, Rab6b,
Ankrd12, Timp3, Tmem64, Plin2, Tfpi, Nr3c2, Nlrp1b, Pakap, Pias2, Coq10b, Mcl1, Ndfip2, Abat, Hepacam, Crim1, Klf9, Cipc, Fxyd4, Cd302, Gm21190, Rftn2, Tnip1, Rtn1, Saa1, Muc17,
Pip4p1, Ly6g, Selenop, Rdh16, Map2, Plag1, Wee1, Mme, Nr1d1, Retreg1, Me3, Cyp11a1, Adora1, Slc46a1, Psg16, Kcnj8, Tinag, Irf2, Cyp2d10, Slc43a3, Tchh, Gm5424, St3gal4, Sh3pxd2a, Cyp2d34,
Nlrp10, Glp2r, Abo, Erlin1, Epb41l3, Ankrd35, Fchsd2, Cyp2d12, Maob, Tspan7, Rnasel, Gramd1b, Upb1, Naaa, Smim24, Fbxo3, Scnn1a, Rsrc2, Atp6v0e2, Camk1d, Dio1, Ndnf, Tnfaip3, Mnmip1, Slc26a3,
Neo1, Ccser1, Tm4sf20, Als2, Scnn1g, Sepsecs, Ugcg, Tjp1, Gjb5, Gjb4, Nat8f2, Tesk2, Zfp677, Tef, Cntln, Bhlhe40, Zfp385b, Cdk14, Ndrg2, Mapre2, Celf4, Gbe1, Gfod1, Lyve1, Usp2,
Per2, Fahd1, Mgat4a, Ssbp3, Cadm1, Cobl, Abcb1a, Selenbp1, AF529169, Spint1, Scamp1, Aldh1a7, Prkar2b, Gca, P3h2, Nxpe4, Gm8540, Slc36a1, Srd5a2, Max, Clmp, Scel, Slco2a1, Plce1, Prr15
